Set: GFI1B
Species: Homo sapiens
Database: Harmonizome dataset CM4AI KOLF21J CRISPRi Gene Perturbation Atlas
Description: growth factor independent 1B transcription repressor. This gene encodes a zinc-finger containing transcriptional regulator that is primarily expressed in cells of hematopoietic lineage. The encoded protein complexes with numerous other transcriptional regulatory proteins including GATA-1, runt-related transcription factor 1 and histone deacetylases to control expression of genes involved in the development and maturation of erythrocytes and megakaryocytes. Mutations in this gene are the cause of the autosomal dominant platelet disorder, platelet-type bleeding disorder-17. Alternate splicing results in multiple transcript variants. [provided by RefSeq, Aug 2014] (NCBI Entrez Gene Database, 8328)
Set type: gene perturbation
Association: gene-gene perturbation associations by differential expression of gene A following perturbation of gene B
Measurement: gene expression by RNA-seq

Increased expression (238):
CFAP141, PNMA8B, THRSP, CLDN14, ZNF365, SPRR2F, PRRT4, NAPSA, KCNK3, SPON2, MAP3K7CL, C4orf50, ZNF396, TIE1, EQTN, CXCR6, GBA3, FCN3, CD79A, TENT5D, SMPD1, CCNP, H4C12, ATP13A4, ERFE,
ABCA13, CEMP1, GABRB2, KLHL33, HTR6, FGD2, FEZ1, SYCP2, GAGE2A, CD96, OR2A7, INHBC, SLC22A14, HRH1, STKLD1, ROBO4, SCGN, GJA10, SKOR2, OR2AG1, MUC5B, PAX3, TUBB8, SLC30A2, ADH1A,
SSTR3, TMEM191B, SH2D6, RIMBP2, ADGRE3, GNLY, HEATR9, CELF3, TMEM176B, DNASE1L3, OR1A1, HGD, TM4SF1, SSTR1, TRIM73, SCPPPQ1, MCHR2, LTB4R2, CCER2, MGAT4B, SLC2A9, ASB4, SRPK3, FAM228A, GATA2,
ALPG, SMIM38, H2BC3, LY6S, C17orf113, H4C14, AKAIN1, CLEC20A, SEPTIN12, GSTT4, CBY2, CATSPERZ, CCDC42, LTA, PRG4, TFEC, TLR8, TLR7, OR2A12, SCRT2, NPIPB9, CBLN3, LGALS7B, CLDN2, MIP,
APOBEC4, KCNT1, TMEM119, GPR83, PNPLA1, TIMD4, HID1, IL1RN, PGA5, LSP1, CREB3L3, MAP1LC3C, OR12D2, ST18, LRCOL1, GNA15, KRTAP5-11, RBMXL2, ERICH6, S100A14, FAM222B, OR10R2, SCML4, PMP2, DYTN,
PHOSPHO1, LYZL4, PTPN7, CLCNKA, LRRC31, NAT16, POTEI, PAQR6, MAGEB17, CST1, LAIR1, LMNTD1, IL36R, B4GALNT2, CRHBP, SLC6A20, CYP2D6, CAPSL, ROS1, MEPE, LRRN4, GOLGA8K, PDCD1LG2, TAPBPL, IGSF3,
CCDC27, ZNF471, TAT, SERPINA5, KCNN4, CYP26B1, P2RX3, KLK11, SAMD5, NLRP14, CXCL2, MYO1A, ASGR2, GLRA3, TDO2, FAM9B, NMUR2, PCDHGA12, PODN, SLC39A12, TAS2R13, HAS3, PTGER2, UBA7, PRSS36,
LACTBL1, SPDYE11, LONRF3, FAM216B, TWIST1, PSG11, ANXA8, GHRH, RAB7B, RND3, PPARGC1B, DOC2B, TXNDC5, ODAD1, SMTNL2, RNF38, NDN, HDAC10, C1orf167, SWT1, PRPS2, CHST7, IL17RE, SELENOV, GPAT2,
HIBCH, PTPN22, NETO2, COMMD2, SALL1, STX6, GRIA3, DNAJB7, GABRG1, RORC, PEX14, SH3KBP1, TTC23, ATP8B1, RTCB, ANAPC10, FAM161A, ZNF771, HEATR3, DOCK3, RIOK1, UBE2QL1, IRAK1BP1, RARS2, PGS1,
PMEPA1, CREG1, EPHB6, NBPF9, EFCAB7, PEX19, TRIM11, PLGRKT, TRIM71, CSTF2, HERC5, NOP56, PHB1

Decreased expression (90):
- HBEGF (heparin binding EGF like growth factor)
- AOAH (acyloxyacyl hydrolase)
- KRTDAP (keratinocyte differentiation associated protein)
- NTNG2 (netrin G2)
- PANK4 (pantothenate kinase 4 (inactive))
- ESR1 (estrogen receptor 1)
- MAFB (MAF bZIP transcription factor B)
- MAFA (MAF bZIP transcription factor A)
- NEFM (neurofilament medium chain)
- AOC1 (amine oxidase copper containing 1)
- SLC28A1 (solute carrier family 28 member 1)
- TMEM86B (transmembrane protein 86B)
- SLC39A5 (solute carrier family 39 member 5)
- TFPI (tissue factor pathway inhibitor)
- CYP27B1 (cytochrome P450 family 27 subfamily B member 1)
- LGALS9 (galectin 9)
- KLHL34 (kelch like family member 34)
- NECAB3 (N-terminal EF-hand calcium binding protein 3)
- PPP1R9B (protein phosphatase 1 regulatory subunit 9B)
- ZNF461 (zinc finger protein 461)
- KIAA2012 (KIAA2012)
- KCNJ4 (potassium inwardly rectifying channel subfamily J member 4)
- CYP20A1 (cytochrome P450 family 20 subfamily A member 1)
- INTS10 (integrator complex subunit 10)
- CCDC74B (coiled-coil domain containing 74B)
- APOB (apolipoprotein B)
- CAPN2 (calpain 2)
- GTF2A1L (general transcription factor IIA subunit 1 like)
- ZC3H7B (zinc finger CCCH-type containing 7B)
- SMIM17 (small integral membrane protein 17)
- TTYH2 (tweety family member 2)
- NFE2 (nuclear factor, erythroid 2)
- CFAP210 (cilia and flagella associated protein 210)
- LRRC26 (leucine rich repeat containing 26)
- DUSP22 (dual specificity phosphatase 22)
- ERLEC1 (endoplasmic reticulum lectin 1)
- VWC2 (von Willebrand factor C domain containing 2)
- ST8SIA6 (ST8 alpha-N-acetyl-neuraminide alpha-2,8-sialyltransferase 6)
- HTR2B (5-hydroxytryptamine receptor 2B)
- TARS3 (threonyl-tRNA synthetase 3)
- C5orf47 (chromosome 5 open reading frame 47)
- DYNC2I2 (dynein 2 intermediate chain 2)
- MTPAP (mitochondrial poly(A) polymerase)
- FASTKD1 (FASTK mitochondrial RNA regulator 1)
- IFNGR2 (interferon gamma receptor 2)
- ATAD5 (ATPase family AAA domain containing 5)
- NRCAM (neuronal cell adhesion molecule)
- SMARCD2 (SWI/SNF related BAF chromatin remodeling complex subunit D2)
- DPY19L1 (dpy-19 like C-mannosyltransferase 1)
- CCDC137 (coiled-coil domain containing 137)
- SIRT4 (sirtuin 4)
- FCGBP (Fc gamma binding protein)
- CNTN5 (contactin 5)
- PAM (peptidylglycine alpha-amidating monooxygenase)
- FOXB1 (forkhead box B1)
- DENND1B (DENN domain containing 1B)
- PTPRZ1 (protein tyrosine phosphatase receptor type Z1)
- ZNF804B (zinc finger protein 804B)
- MAFK (MAF bZIP transcription factor K)
- STARD5 (StAR related lipid transfer domain containing 5)
- NTF4 (neurotrophin 4)
- STAT4 (signal transducer and activator of transcription 4)
- GDPD5 (glycerophosphodiester phosphodiesterase domain containing 5)
- C22orf23 (chromosome 22 open reading frame 23)
- MDM2 (MDM2 proto-oncogene)
- UBA6 (ubiquitin like modifier activating enzyme 6)
- SARDH (sarcosine dehydrogenase)
- LIMD1 (LIM domain containing 1)
- SARS2 (seryl-tRNA synthetase 2, mitochondrial)
- TXNL1 (thioredoxin like 1)
- SDC2 (syndecan 2)
- SAMD13 (sterile alpha motif domain containing 13)
- TOP1MT (DNA topoisomerase I mitochondrial)
- MYO5A (myosin VA)
- CCDC50 (coiled-coil domain containing 50)
- RASAL2 (RAS protein activator like 2)
- CD72 (CD72 molecule)
- HCN3 (hyperpolarization activated cyclic nucleotide gated potassium channel 3)
- CENPQ (centromere protein Q)
- ILRUN (inflammation and lipid regulator with UBA-like and NBR1-like domains)
- COG3 (component of oligomeric golgi complex 3)
- TASOR (transcription activation suppressor)
- SMPDL3B (sphingomyelin phosphodiesterase acid like 3B)
- ZRANB3 (zinc finger RANBP2-type containing 3)
- MYO5B (myosin VB)
- SNAPC1 (small nuclear RNA activating complex polypeptide 1)
- API5 (apoptosis inhibitor 5)
- TBC1D8B (TBC1 domain family member 8B)
- ONECUT2 (one cut homeobox 2)
- RP1L1 (RP1 like 1)
